# puromycin, 2xEC50, 1d 439530 human GSE6930 sample 3371

Organism: Homo sapiens
Source: Enrichr library Drug Perturbations from GEO
Set type: genes differentially expressed after treatment with a drug or compound
Resource: http://www.ncbi.nlm.nih.gov/geo/

Up-regulated or higher (308):
ABHD3, ACTL6A, ALDH9A1, ALG5, ANXA7, ARL8B, ARMCX3, ARMCX6, ASNS, ASNSD1, ATF4, ATP5F1E, ATP5ME, ATP5MJ, ATP5PD, BAG1, BANP, BCAS2, BNIP3L, BRD2, BUD31, BZW2, CACYBP, CALM1, CARS1,
CASP7, CCDC59, CCDC90B, CCNB1IP1, CCT6A, CDC23, CDC42SE1, CDIPT, CEBPB, CES1, CFDP1, CHCHD3, CHSY1, CIRBP, CISD1, CKAP2, CKS1B, CKS2, CLNS1A, CMTM6, CNBP, COPB1, COPS3, COX7A2, COXFA4,
CRA, CROCCP2, CSDE1, CSRP2, CSTF3, CTR9, DAP3, DAPK1, DDX42, DDX47, DEK, DIABLO, DKFZP564C152, DNAJA1, DNAJB1, DNAJB6, DNAJC24, DNTTIP2, DPYSL2, DROSHA, DTL, E2F6, EAPP, EDF1, EFNB2,
EIF3M, EIF4A2, EIF5, ELOC, ERH, EXOSC9, FANCI, FRG1, FTH1, FTH1P5, FUCA1, GABARAPL3, GADD45A, GAR1, GCLM, GGCT, GLRX5, GNL2, GRP, GTF2B, GTF3A, GYG1, H2BC12, H4C3, HDLBP,
HIBCH, HMGB2, HMGN1, HPF1, HSBP1, HSD17B4, HSP90AA1, HSPA1A, HSPA1B, HSPH1, IFT52, IK, IMMT, INPP5A, ITGAE, ITGB3BP, KANSL2, KCMF1, KDM3A, KDSR, KHDC4, KIF2C, KIF4A, LAP3, LAPTM4A,
LBH, LRRC47, LSM1, LSM3, LUC7L3, LY96, MACROH2A2, MAFB, MELK, METTL9, MIB1, MIS12, MKKS, MKNK2, MOCS2, MORC2, MORF4L1, MORF4L2, MPHOSPH6, MRPL18, MRPL48, MRPS31, MTHFD2, MYOM2, NBPF14,
NCAPG, NDC80, NDUFA8, NDUFB6, NELL2, NIBAN1, NOL8, NOP53, NPM1, NR0B1, NUCB2, NUCKS1, NUSAP1, OAT, OFD1, OLA1, ORC6, P4HA1, PACSIN2, PANK2, PARK7, PARP1, PDIA4, PFKP, PIR,
PITPNB, PLOD2, POLD3, POMP, PPIB, PPP6C, PPT1, PRDX1, PRKD1, PSMA4, PSMA5, PSMA6, PSMA7, PSMB2, PSMB4, PSMC1, PSMC4, PSMC5, PSMD14, PSMD2, PSMD4, PTMA, PTRH2, PTTG1, RAB13,
RAB5IF, RACGAP1, RAE1, RALA, RALBP1, RBBP8, RBM15, RBM22, RBPJ, RFC4, RLIG1, RPA2, RPA3, RPL21, RPL24, RPL26, RPL27, RPL32, RPL36AL, RPL37, RPL38, RPL39, RPL6, RPN2, RPS25,
RPSA, RTN3, RWDD1, SACM1L, SAE1, SARAF, SCNM1, SDCBP, SEC11A, SEC61B, SELENOF, SEM1, SGK1, SLC1A4, SLC24A3, SLC35F2, SMAGP, SMARCE1, SNAPC5, SNRPB2, SNRPE, SNRPG, SNW1, SOD1, SP3,
SPECC1L, SRP14, SRP19, SRPRB, STEAP1, SULT1C4, SUMO1, TAF2, TAF7, TALDO1, TCEA1, TERF2IP, THOC1, THOC7, TM9SF2, TM9SF3, TMA7, TMEM106C, TMEM87A, TMSB15A, TOR1AIP2, TRIB3, TRIP12, TSC22D1, TSG101,
TSNAX, TSPAN13, TSPYL1, TSPYL5, TUBA1A, TUBA1C, TWIST1, TXN, TXNL1, UAP1, UBC, UBE2A, UBE2V2, UBR4, UBR7, UFM1, UPF3B, VAPA, VBP1, VOPP1, WASHC2C, WWOX, XPOT, YPEL5, YRDC,
YTHDF2, YWHAQ, ZCCHC10, ZFAND5, ZNF410, ZNF638, ZNHIT3, ZWINT

Down-regulated or lower (292):
FSCN1, CCN2, ARID1A, PPP1R14B, ADSL, RPS3, MYC, NPTN, PDCD6IP, DHX15, PPA1, SLC25A6, DBI, CSRP1, COL1A2, FZD2, BANF1, RPL27A, PCLAF, PKD1P1, RPS23, TNC, MRTO4, GSTO1, NKX2-2,
RACK1, MGST3, LIN28A, MT1X, DDX39B, ATP6V0C, RPL4, PCBP1, ARPC5, ODC1, WDR12, FKBP1A, BAG6, CD99, UCP2, RPL19, TAGLN2, MARCKSL1, RPL12, SOX11, NPIPA1, LMNB1, MAGED1, VDAC2, CYC1,
UBA1, GABARAP, MAK16, EIF2S3, GPX4, ATP2A2, BEX3, ATP5F1C, ALDOA, SERPINE2, TFPI2, PNN, UQCRC1, HSPD1, PRPF8, TOMM40, HMGA1, AKR1B1, CS, IFITM3, ESYT1, LY6E, PLVAP, CAPRIN1, WDR77,
CRIP2, TKT, HNRNPAB, NCKAP1, CTPS1, SRM, MRPL17, NAT10, SRSF3, PFN1, SH2B3, CAPNS1, FN1, RPL29, ATP5F1B, SSRP1, ARHGDIB, FASN, APIP, DBN1, CTSC, PUF60, RPL30, RPS18, S100A11,
CCN1, PCDHGC3, CSTB, DDAH1, YWHAE, CDK4, SLC25A5, GPI, CSNK2B, RPL13, NDUFB4, RPS12, HMGA2, HSP90AB1, CYCS, PRPF19, RPF1, SLC38A2, SNRPB, PABPC4, BOP1, SH3BGRL3, LOXL1, FHOD1, PSMA3,
DDX21, H3-3A, NME2, PKM, TMEM147, RCC1, IPO4, CCT2, NME1, NEDD8, EIF3D, GAPDH, EIF4A1, EIF5A, FJX1, ANXA1, CHCHD2, IGFBP2, HAT1, NME4, CORO1C, CHST6, RBMX, CRLF1, SRSF1,
NAE1, DYNLT1, OXA1L, PGD, EPHA2, MEST, GDI2, TPM4, RPS2, JTB, HK1, DLST, SLIRP, ATP5MC3, RPS16, ACTG1, VIM, FUS, PLA2G4A, SELENOT, ME2, PPIA, MIF, NHP2, CFL1,
NRDC, AP2M1, TUFM, RRS1, TMSB4X, HNRNPC, HINT1, TUBB, FBN2, FLNA, RPL3, NDUFA13, CCNG1, DDB1, ITM2A, BSG, EMG1, ANXA2, IER3, CCDC86, SLC7A11, EEF2, RPL11, RPS13, ACTR3,
RGS5, EMP3, SRSF2, UBE2S, EIF3B, EIF2S2, GNAS, SF3B4, RPL28, AP2S1, OLFML3, RPS26, HDGF, HGS, SNRPD2, PRKCSH, GSTP1, UBE2C, RPL13A, TIMM10, CLIC1, AHCY, RPL10A, ATP5PB, TUBB3,
HNRNPM, SRP9, SNRPA, DCLRE1A, LOC399491, TGIF1, MMP1, EIF3C, TAF6, PHB2, COPE, DHCR24, MTCH2, NDUFAB1, CCT8, PCDHGA1, POLR2L, SERPINH1, ARF1, HIRA, PUM3, ANP32A, CARM1, NDEL1, APEX1,
SLC25A3, ARF3, MAZ, GOLM1, HSPE1, ILK, PRMT1, TUBB4B, XRCC5, RPL23A, CNN3, PIMREG, PLK1, ZYX, TPM1, IMP3, GANAB, CXADR, NPY1R, LDHA, KRT18, ILF2, DDX39A, HNRNPK, EPB41L2,
ATP5F1A, NPY5R, RDX, MLF2, MT2A, COL4A2, TAGLN, SLC20A1, TPX2, COX8A, TXNRD1, TIMP1, COX6B1, SRPRA, PFN2, LRPPRC, TGFB1

Study: GSE6930
